Gene list: GSE178340 1 V 4 CARFILZOMIB HUMAN
Species: Homo sapiens
Database: Enrichr library RummaGEO DrugPerturbations 2025
Study: GSE178340
Set type: genes differentially expressed after treatment with a drug or compound
Resource: https://rummageo.com/

Up-regulated or higher (515):
AAK1, ABCA5, ABCB6, ABHD12, ACACA, ACADVL, ACKR4, ACSL1, ACSL3, ACSM5, ACSS1, AGPAT5, AGTPBP1, AIM2, AKAP9, ALDH1L2, ALDH5A1, AMPD1, ANAPC16, ANXA6, ANXA7, APOBEC3B, APOBEC3C, APOL1, APOL2,
APOL3, AQP3, ARAP1, ARCN1, ARF1, ARF4, ARHGAP30, ARHGAP9, ARHGEF12, ARHGEF2, ARHGEF6, ARID1A, ARID4B, ARIH2, ARL6IP5, ASB2, ASF1A, ATG13, ATM, ATP13A2, ATP6V0A1, ATP6V1A, ATP6V1G1, B4GALT3, BAK1,
BCAM, BCL2, BEND4, BLTP2, BSDC1, BST2, BTN2A2, BTN3A1, BTN3A2, C6orf62, CAB39, CABLES1, CALCRL, CALR, CBX6, CCDC117, CCDC47, CCDC69, CCDC88C, CCL3L1, CCNC, CCNG1, CCPG1, CCT3, CD1D,
CD200R1, CD38, CDPF1, CEND1, CEP350, CEP97, CHD9, CHPF2, CHST15, CLCN3, CLPTM1L, CLU, COASY, COQ5, COX7A2, CPEB3, CPEB4, CPNE5, CREB3L2, CREB3L3, CRYBB1, CSDE1, CTSD, CTSO, CTSS,
CTSZ, CUX1, CXCR4, CYB5R1, CYP26A1, DCAF8, DDI2, DDIT4, DENND2C, DENND6B, DESI2, DGKG, DIXDC1, DLG1, DLGAP3, DNAJB9, DNAJC16, DST, DUSP5, ECPAS, EDEM3, EEF1A1, EEF1B2, EEF2, EHBP1L1,
EIF1, EIF2AK1, EIF3I, ELMO1, EMC7, ENC1, ENO1, EPRS1, ERAP1, ERAP2, ERP29, EVI2B, EXTL2, F2R, FAM117A, FAM3C, FAM53B, FASN, FASTKD2, FBXO25, FBXO32, FCMR, FKBP11, FLNB, FLYWCH1,
FMR1, FNBP1, FRMD4B, FUT8, FZD9, GABARAPL1, GALM, GALNT10, GALNT2, GARS1, GATD3, GBP4, GCSAM, GHDC, GIMAP8, GJA1, GLG1, GNAS, GNPDA1, GNS, GOLM1, GPNMB, GUCY1B1, GYPC, GZF1,
HECTD4, HIGD1A, HINT1, HIPK2, HMG20A, HNRNPLL, HOOK3, HSD17B12, HSF4, HSP90AB1, HSPA4, HSPA5, HSPA9, HSPE1, IARS1, IBTK, ICAM2, IDH1, IDH2, IDS, IGFBP3, IKZF3, IL2RG, INPP4A, INSIG1,
IRAK1, IRAK2, IRF1, ISCU, ITGA3, ITGB7, ITPK1, JAG1, KANSL3, KAT6B, KCNJ4, KCNN3, KCNS3, KCTD12, KIF13B, KIFAP3, KLF10, KLHL21, KLHL24, KLHL6, KRT10, KY, LARP1, LARS1, LASP1,
LCA5, LCAT, LDLR, LEFTY2, LHFPL2, LIMD1, LITAF, LMAN1, LPXN, LRBA, LRP12, LSP1, LTAP1, LZTFL1, MAB21L4, MACF1, MAN1A1, MAP1LC3B, MAP3K1, MAP3K5, MAPKAPK2, MARCHF5, MB21D2, MBNL2, MCL1,
MCPH1, MDM2, MDN1, MED13, METAP1D, MPPED2, MSMO1, MYC, MYCBP2, MYDGF, MYO5A, MYO6, MZB1, NACA, NAP1L1, NAP1L2, NAPB, NAPG, NBPF14, NBPF19, NCCRP1, NCKAP1L, NCOA3, NDUFS2, NECTIN1,
NHERF1, NIBAN1, NIPAL3, NOMO2, NOP2, NOTCH2, NOTCH2NLB, NPLOC4, NR1D2, NTN4, NUAK2, NUDT4, NUGGC, NUP210, NXPE3, OAS1, OAS2, OAS3, ORAI2, ORMDL3, OSBPL9, OTUD4, P4HA1, PABPC4, PACS1,
PCDHB16, PDCD4, PDP2, PFAS, PFKM, PGPEP1, PHACTR1, PHB2, PHKA1, PHKB, PIGY, PIK3CB, PIK3IP1, PIR, PLAAT4, PLCL2, PLEK, PLEKHB2, PLIN2, POMP, PPFIBP2, PPP1R15A, PPP1R2, PPP3CC, PRDM1,
PRELID1, PRR15, PSMA1, PSMA5, PSMB4, PSMB6, PSMB7, PSMC2, PSMD1, PSMD13, PSMD14, PSMD2, PSMD3, PSMD4, PSME4, PTEN, PTPN6, PYGB, PYURF, RAB21, RAB5IF, RABGAP1L, RAD23B, RANBP2, RASSF2,
RASSF3, RBM38, RETREG3, RFX5, RNF10, RNF187, RNF207, RPL10A, RPL13A, RPL15, RPL17-C18orf32, RPL18, RPL18A, RPL19, RPL23, RPL23A, RPL26, RPL27, RPL29, RPL3, RPL34, RPL37, RPL37A, RPL39, RPL4,
RPL6, RPL7, RPL7A, RPL7L1, RPLP0, RPS10, RPS12, RPS13, RPS14, RPS15A, RPS18, RPS19, RPS23, RPS27, RPS27A, RPS3, RPS3A, RPS5, RPS7, RPS8, RPSA, RRP12, RSL1D1, RSL24D1, S1PR2,
SAMD9L, SAR1B, SCD, SCNN1B, SCNN1G, SCPEP1, SDC1, SEC11C, SEC24D, SEC61A1, SELENOP, SELENOS, SEMA4B, SERINC2, SETD7, SETX, SF3B2, SFTPA2, SFXN4, SH2B2, SHB, SHC1, SLC12A4, SLC1A5, SLC25A20,
SLC3A2, SMCHD1, SMIM20, SMPDL3A, SND1, SNX11, SNX17, SOCS3, SOD1, SPECC1, SPPL2A, SQSTM1, SREBF1, SRGN, SRI, SRPRB, SRXN1, SSR1, SSR4, ST3GAL1, ST3GAL2, STARD7, STK17A, SULF2, SURF4,
TAF12, TALDO1, TBC1D1, TBL2, TCN2, TFAP2C, TGM2, TKT, TLR6, TMEM135, TMEM167A, TMEM178B, TMEM182, TMEM230, TMEM255A, TMEM268, TMEM59, TMT1A, TMTC1, TMTC2, TNFRSF13B, TNFRSF17, TNIP1, TNRC6B, TOMM5,
TOMM70, TPCN1, TPD52, TPRA1, TPT1, TRAF5, TRIB1, TRIM31, TRRAP, TSPAN18, TUBGCP6, TXNDC11, TXNRD1, UAP1, UBC, UBE2E1, UBE2G1, UBE2J1, UBE2L6, UBR4, UBXN4, UCHL1, UFSP2, UNC13B, USP14,
USP38, USP48, VDAC3, VHL, WARS1, WHRN, YWHAG, ZBTB24, ZBTB40, ZDHHC18, ZFAND5, ZFP36, ZKSCAN1, ZNF3, ZNF740

Down-regulated or lower (553):
ABI1, ACOT7, ACTR2, ADA, ADA2, ADAM10, ADAM15, ADAMTS15, ADD1, ADD2, ADM, ALCAM, ALMS1, ALYREF, ANKRD12, ANLN, ANP32B, ANP32E, ARGLU1, ARHGAP11A, ARHGAP17, ARHGAP18, ARHGAP19, ARHGEF3, ARID3A,
ARID5A, ARID5B, ARL6IP1, ASF1B, ASPM, ATAD2, ATN1, ATP13A3, ATP1A4, ATP8B2, AURKB, AUTS2, BAIAP2L1, BARD1, BASP1, BCL2L1, BIRC5, BLM, BMP8B, BRCA1, BRIP1, BTG2, BUB1, BUB1B, BUB1B-PAK6,
C12orf75, CADM1, CALM1, CALM3, CAMK1, CAMK2D, CASP2, CASP8AP2, CBFB, CBLN2, CBX3, CBX5, CCDC14, CCL3, CCNA2, CCNB2, CCND2, CCNF, CCNL1, CD28, CD44, CD48, CD59, CD9, CDC25A,
CDC45, CDC6, CDC7, CDCA2, CDCA3, CDCA5, CDCA7, CDCA8, CDK1, CDK2, CDK5RAP2, CELF2, CENPA, CENPE, CENPF, CENPH, CENPI, CEP55, CEP57, CEP78, CHAF1A, CHAF1B, CHEK1, CHSY1, CIP2A,
CKAP2, CKAP2L, CKAP5, CLIC1, CLSPN, CNTN1, CNTRL, COBLL1, COL6A3, CRIM1, CSE1L, CSF2RB, CSTB, CUL1, CXCR3, DAPK1, DAZAP2, DBF4, DCK, DCP2, DDX39B, DDX5, DEK, DENND11, DENND3,
DEPDC1, DEPDC1B, DEPTOR, DGKZ, DHFR, DIAPH1, DLGAP5, DNAJC9, DOCK4, DONSON, DOT1L, DPEP2, DPF3, DPYSL2, DSCC1, DSPP, DTL, DUT, E2F2, E2F7, E2F8, ECT2, EDEM1, EIF4A2, EMB,
ENO2, EPB41L2, ERI1, ERMP1, ESCO2, ETS1, EXO1, EZH2, FAM107B, FAM111A, FAM111B, FAM81A, FANCG, FANCI, FARP1, FAT1, FEM1B, FEN1, FGF23, FIRRM, FKBP5, FN3KRP, FOXM1, FUS, FXYD5,
FZD6, GABPA, GAS6, GDNF, GEN1, GINS4, GLDC, GMPS, GNAI2, GNAI3, GPATCH11, GPRIN3, GPX4, GRK2, GSDMD, GTSE1, GYG1, H2AX, H2AZ1, H2AZ2, H3-3B, HACD2, HAT1, HAUS2, HDGF,
HELLS, HEMGN, HES6, HJURP, HLA-E, HMCES, HMGB1, HMGB2, HMGB3, HMGN1, HMGN2, HNRNPA1, HNRNPA2B1, HNRNPD, HNRNPDL, HNRNPF, HNRNPH1, HNRNPH3, HNRNPK, HNRNPU, HOOK1, HOXB3, HP1BP3, HRH2, ID2,
ID3, IGF2BP2, IGLL5, IL6R, IL6ST, IQGAP1, IQGAP2, IQGAP3, IRAG2, IRF4, ITGA6, ITGA8, ITGB8, ITM2C, IVNS1ABP, KANK2, KBTBD8, KCNH8, KCNQ3, KHSRP, KIAA0930, KIAA1586, KIF11, KIF14, KIF15,
KIF18B, KIF20A, KIF20B, KIF23, KLF6, KNL1, KPNA2, LAMP5, LAPTM5, LDHA, LIMA1, LLGL1, LMNB1, LMNB2, LMO7, LPCAT1, LRIG1, LRRC40, LRRCC1, LSR, MACC1, MAD2L1, MAL2, MAP3K21, MAP7,
MAPK13, MARCKS, MAZ, MCM10, MCM3, MCM4, MCM5, MCM6, MCM7, MCMBP, MCUB, MDFIC, MEF2C, MELK, MIA3, MIS18A, MIS18BP1, MKI67, MSH2, MSH6, MSL1, MTA2, MTCL1, MTMR10, MTUS1,
MYBL2, MYH10, MYH9, MYL12A, MYL6, MYO1D, MYO5C, NAGK, NASP, NAV2, NCAPD2, NCAPG, NCAPG2, NCAPH, NCOA1, NDUFV2, NEK2, NEMP1, NFYB, NIN, NPNT, NRAS, NSD2, NUCKS1, NUDT21,
NUF2, NUP50, NUP93, NUSAP1, OBI1, OCLN, OGFRL1, ORC6, OSBPL1A, OTULINL, PABPC1, PAPSS1, PAQR4, PBK, PBRM1, PCDHB11, PCM1, PCNA, PCNT, PCP4, PDCL, PDPK1, PER2, PHF19, PHLDA1,
PI4K2B, PKP4, PLK1, PLK2, PLK4, PLXNC1, PNKP, PNN, PNRC2, POGK, POLD3, POLR1A, PON1, POTEF, PPIG, PPP1R16B, PRKCI, PRKD3, PRPF38A, PRPS2, PRR11, PSIP1, PTBP1, PTBP3, PTK2B,
PTMS, PTPN18, PTPRD, PTPRG, RAB11FIP1, RAB27A, RAB33B, RAB36, RAB3B, RAB8A, RACGAP1, RAD21, RAD51, RAD51AP1, RALGPS2, RALY, RANBP1, RAP1B, RAPGEF5, RAPH1, RASGRP3, RBBP7, RCC2, RGS1, RHOA,
RNASE1, RPS6KA4, RRM1, RRM2, RSRP1, S100A11, SAE1, SAMD1, SEL1L, SELENON, SEMA4A, SEMA5A, SEPTIN10, SEPTIN11, SEPTIN6, SEPTIN7, SEPTIN8, SERBP1, SERTAD2, SF3B3, SFMBT2, SGK1, SGO2, SGPP1, SH3KBP1,
SHCBP1, SHISA2, SHMT1, SLAIN1, SLAMF7, SLBP, SLC25A15, SLC25A5, SLC38A2, SLC44A1, SLF2, SLFN11, SLFN13, SMARCD2, SMARCE1, SMC1A, SMC3, SMC4, SMC5, SNTB2, SNX5, SOWAHC, SOX2, SP3, SPAG5,
SPARC, SPATS2L, SPC25, SPRED2, SPTBN1, SRGAP2, SRRM2, SRRT, SRSF1, SRSF10, SRSF4, SSRP1, ST14, ST6GAL1, STAC, STARD5, STIL, STK17B, STK38L, STK39, STK4, STMN1, SUB1, SULF1, SUMO2,
SVIP, SWAP70, TACC1, TACC3, TAF9B, TAGLN2, TCAF1, TCF19, TCF7L1, TEC, TENT5C, TEX9, TFDP1, TIAM1, TIMELESS, TIMP2, TJP1, TJP2, TLR7, TMEM106C, TMOD1, TMPO, TMSB4X, TNFAIP3, TNFAIP8,
TONSL, TOP2A, TOPBP1, TPI1, TPM3, TPM4, TPX2, TRAM2, TRIP10, TRIP13, TSHZ1, TSPAN7, TTC39C, TTF2, TTK, TUBA1B, TUBB, TUBB4B, TXNDC5, TYMS, U2AF2, UBA2, UBE2C, UBR7, UBXN11,
UGP2, UHRF1, UNC93B1, UNG, UPF3A, USP1, USP13, UXT, VIM, VPS72, WDR1, WDR76, WEE1, XPO1, XRCC2, XRCC5, YBX1, YPEL1, YWHAH, YWHAQ, YWHAZ, ZDHHC13, ZDHHC14, ZNF107, ZNF215,
ZNF217, ZWINT, ZYX
